Set: GSE228106 3 V 5 PACLITAXEL HUMAN
Species: Homo sapiens
Database: Enrichr library RummaGEO DrugPerturbations 2025
Study: GSE228106
Set type: genes differentially expressed after treatment with a drug or compound
Resource: https://rummageo.com/

Up-regulated or higher (690):
POLR2I, DMTF1, B3GALNT1, KDM6A, H2BC26, MSANTD3-TMEFF1, CD163L1, CDK14, PTPN21, SEMA3E, SHQ1, CIAPIN1, TMEM25, TP53BP2, MALT1, ZFP30, IGF2R, B3GLCT, CEP135, ARID1A, ZNF790, FLII, CPQ, DPY19L3, NAPRT,
MAPKAPK3, SNRPB, TBX3, CAVIN1, ESF1, GBE1, LETM2, WWC1, PDS5A, ZNF875, ANKRD33B, ADRA2C, DNAJB11, KATNB1, SLC47A1, CXXC1, RAB3GAP2, C1orf198, H1-0, FAM167A, GPR137, DEUP1, AFAP1, UBA2, MYEF2,
CBY2, MAP2K3, PEPD, HS3ST3B1, LRRN4, MB21D2, PIP5K1A, ZNF461, DNPEP, ATP13A3, MDH2, GGH, ACTRT3, IGF2BP2, FOXN3, MRPL47, C5orf22, EIF3K, FXYD5, SLC23A1, SIM2, DHX30, HTR7, POLR2C, ZNF577,
CYP24A1, ZBED11, YOD1, PIEZO1, IL6R, PUDP, APBA2, DUSP7, QSOX1, LIMA1, EXT1, OVOL2, L3MBTL4, ZNF486, HS3ST3A1, CPNE2, BEST3, ERBIN, ZNF165, SLX4IP, PODXL, CFAP251, VANGL2, LRRC2, ZFP82,
PLEKHG4, OTULINL, MFGE8, KRTAP2-3, HRK, GSE1, PLAAT1, ULK2, FRAS1, MACROH2A2, ELP3, CHURC1-FNTB, ZNF585A, CDYL2, INSYN2B, CTIF, ZNF793, NUP93, ZNF585B, FBXL16, IDH3B, ZNF844, TBC1D5, SYK, LDHC,
ZNF778, ACCS, GLMP, SRI, OSBP2, HRH2, UBOX5, RFC4, DESI2, SALL4, FHIP1A, DDRGK1, ATIC, KICS2, E2F4, CDK5RAP3, HTR1B, ZNF470, KCTD19, ABCB1, PFKFB2, ELAPOR2, TRMT6, GSTM1, DAGLB,
NDUFAF5, GNPDA1, PLA2G4A, GPR27, NFKB1, C22orf23, RAD18, ARHGAP31, RPL22L1, SH3BGRL3, SMAD9, KCTD12, MIEF2, LAPTM4B, MN1, FKBP1A, C8orf58, PDPR, ZNF568, C5orf63, SIX4, IMPACT, CAPN2, ZSCAN18, ADAMTS16,
CCNI, ZNF185, RNLS, ILF2, MAVS, ASAP1, ADAM23, AP1M2, B4GALT6, PAF1, MRPS26, TGM2, ARMCX4, HSD17B14, UBR4, SAV1, MED29, CTSC, SNX8, TMF1, SLC44A2, SF3A1, ZNF714, PLPP6, CDK6,
BBOX1, INPP5E, CPVL, DNAJC6, BCL7A, NEDD1, IL32, WNT5B, DMRTA1, RASEF, NPM1, CEP89, SQLE, MYRIP, UNC13D, DOCK4, LAMC3, STK35, WTIP, NEDD4L, SLFN13, SIPA1L3, ADSS2, PSME3IP1, PBX3,
DMKN, SLC16A7, OGFOD1, HNRNPL, CRACD, PCMT1, NRSN2, SARS2, AMOTL2, NIP7, TLE4, CTNND1, TSLIG3C, USF2, CXADR, PYGO1, PROSER2, CHRDL1, SACK1G, BCL9L, CDK2, MTARC1, RAP1B, SUN3, S1PR1,
TMEM147, NIPAL2, LATS1, MRPS34, LPCAT2, EHD3, RRP7A, ZNF607, GATA2, SAMD12, FBXO27, SPHK1, TUFT1, PALS1, HDGFL3, ALPL, RIC8A, LMBRD2, MAN2A2, TRIO, BRIX1, ANKEF1, VPS35L, LOXL2, SCCPDH,
PHF21B, SIRT2, ZNF883, LSM14A, PGM2, ARL2BP, DYNC2H1, GCH1, HGSNAT, AK4, ZNF569, FANCA, ZNF114, DENND2A, RRAD, STK10, ANKS1B, SENP2, PTPRF, MED27, RFT1, PAK4, B3GNT5, FBXO30, GALC,
CAND1, SLC35F3, SH2D5, SAMD4B, GATA5, UPP1, LATS2, GALNT18, TM4SF19, GMIP, CLIP4, ATOX1, EOGT, DISP1, SYCP2, CDC27, SLC22A17, NUP153, ZCCHC14, CLCN2, CDIP1, ELOA, VPS35, BRD9, NOP56,
ZNF354C, CCDC117, USP22, SACK1H, SPRTN, CTPS1, MEST, RPAP1, SNX5, TMX4, NUDT21, GSTT1, DYRK1B, R3HDM2, SATB2, LXN, FLCN, NUAK2, NPC2, DNAJB6, ANTXR1, HAUS1, RUBCN, RPUSD3, ZCCHC3,
BTNL9, CGN, FANCD2, FLNC, NOX3, BPNT1, STXBP6, WASF2, ZNF383, PPP3CA, C19orf12, TTC39C, HIF1A, PPP4R2, ZNF462, P2RX5, PKN2, PARVB, MBD1, TMOD3, PKP2, SELENON, ARID1B, LRIG3, MSANTD3,
HAUS5, MTRR, CHD7, CRIM1, ZNF395, HEG1, ZNF256, SIN3B, ZNF573, ITM2A, EFCAB13, MORF4L1, RAI14, UVSSA, UXT, KLHL14, DSPP, ZNF404, PLEKHG4B, ZXDC, DZIP1, NUAK1, NLRP2, BROX, AKT3,
HYI, SMYD2, GCLM, PPME1, FGF5, ZNF671, FAAP24, TEAD1, REST, TIAM1, FBXO45, MCAM, PRKCQ, DLG1, TMEM243, CTNNAL1, MASTL, ADNP2, NSFL1C, RNASE3, OGFRL1, ST6GAL1, CD83, CLPTM1L, MROH1,
ZNF345, HYPK, STEAP4, HENMT1, NALF1, UAP1, HSPB8, SPAG1, IGFBP2, MIA3, B4GALNT1, GPATCH2, UCK2, SERTAD4, FASTKD3, ZNF567, CSNK2A2, HDGF, PGCKA1, KCNJ12, TNPO1, SLC26A4, MARCHF4, MCM8, NFXL1,
OTULIN, PCYT1A, PTER, PHTF2, RFX7, ADAM22, DNAJC21, LGALS12, ZNF566, ZNF43, DOCK3, STS, PI4K2A, ADAMTS6, URI1, EIF4G2, FAM169A, RHPN2, OSBPL1A, CRACR2A, C4BPB, HOMER2, CCT5, ELAC2, CCDC9B,
MELTF, TRAM2, RND3, ANKH, TMEM220, TUB, LYAR, ALS2CL, TTLL10, ZNF609, CELF1, FBXL18, CEP15, GALNT14, TANGO6, C19orf33, NEK6, PIGS, CIC, ACTL6A, FLVCR1, GTF3A, RSPRY1, ABCC8, ELMOD1,
RIMS2, ZNF507, NAE1, NPRL3, DHCR24, IARS2, TPD52L2, CCDC85C, SOX12, COPZ2, GOLPH3, KCTD3, ANKRD50, CRMP1, ZNF829, BNC1, DUSP2, UBA3, PDGFD, CDC73, COL12A1, FRMD6, LZTS3, DBF4, TAF1A,
CARS2, CDK4, GXYLT2, STXBP1, PPP1R1C, ABCB4, FLOT2, CCNE1, GDAP1, MMP12, POLR1B, MAP10, GSK3B, MVK, ADARB1, ZNF85, ZNF813, MICALL1, RFLNB, CCND2, LIMCH1, NAAA, BLTP2, CHRFAM7A, AXL,
ZNF382, ZNF229, BACE2, DOCK8, SUSD4, NXT1, GJA1, LRATD1, DSC3, ZNF71, SLC9A5, LPAR3, ZNF544, MARVELD2, RAB3B, POM121C, BAZ2A, DOCK5, SLC7A8, LAMA4, DNAH6, TMEM178B, TRIP6, OGDHL, IL1RAP,
LMBR1, GATM, ZNF334, SAMD4A, FYTTD1, JPT2, CHST14, ANXA3, KIAA1671, LMX1B, PGAP1, SLC12A8, CEP72, PLOD2, EGLN1, TMEM98, RNMT, MARK1, ASTN1, DDR2, NEK11, ECHDC2, PKN3, EEF1A2, RNPS1,
FOXI3, TENT4B, AP4E1, ZNF331, ZNF583, PSMD8, PPL, GOT2, SEC16A, MIMS1, PDCD2L, FBXO17, HMCES, SFXN1, VEPH1, CHMP2B, CMIP, ZNF90, SUCLG2, MAML1, GALE, GARRE1, MYORG, NCR3LG1, LRFN1,
PSMD2, CASQ2, FAF2, DVL3, ELOF1, AIDA, RBBP8, CENPB, MDM4, LEPROT, RFTN1, ATXN7, ZNF529, ZNF649, SLC35D4, CABYR, FREM2, LRCH3, SMAD2, AP2M1, WBP2, LRP3, ZNF260, SLC27A2, RMC1,
MTMR12, ANKRD27, NANP, ABCC5, ZNF570, RRP15, PDCD5, XKR9, CIZ1, PCNX4, ZNF549, NFATC2, CAPNS1, IFFO2, PTPN14, CNNM1, MYO5C, HTATIP2, CBX1, TBCCD1, EPG5, ZNF614, EYA2, SPECC1, GJD3,
MAEA, PTPN2, BTBD3, MAPRE2, ABL2, AMN1, UGCG, AOX1, ETS1, AJUBA, HDAC9, MYH15, SEH1L, EGFR, AHCTF1

Down-regulated or lower (981):
CLDN2, TUT4, IFT38, MT1A, IRS2, CHURC1, SEMA3A, TMEM127, NKX2-5, CYP27A1, NONO, TSTD1, SLC38A10, MGST2, TNFRSF6B, PROCR, CREBL2, PLCD3, CRYZ, BTC, ANK1, NID1, LDAF1, CPT1C, RAB34,
ABCG1, THBS1, NECTIN3, MRPL30, LRRC75B, RIPK4, NDUFC2, TMEM51, CYB5B, DPYSL2, GDE1, CDKN2AIP, GRAMD4, DEF6, PARP9, SLC2A3, CRYBG1, THBD, ATP6V0B, TSEN34, RIN1, IFI27, ITPKA, TRIT1, IGF2BP3,
CACNG6, FAM149A, ALDH3B1, EHBP1, HOXB13, ADAM19, AK5, NPNT, HEYL, LZTR1, ACTR3C, GNA15, TTC12, GOLGA8B, FOXL2, TRNP1, DACT2, NDUFA7, TRIM15, BCO1, SLC3A1, ATOH8, CD47, ARSL, RAB10,
RHBDL1, CERK, FAM89B, HOXC8, CD302, DCUN1D5, REPIN1, FASTK, CEBPZOS, ZNF18, HPCAL1, HDAC1, TGFBR2, METRN, COL6A3, INSR, PMPCB, ANPEP, IRS1, EN2, SPATA6, CYTIP, FMN1, MTHFD2L, CAV1,
GPR39, HOGA1, THBS2, PON2, SSTR5, RPL9, ATP2A3, RHBDL2, CBR4, MSX2, GHITM, PKDCC, KLHDC7A, FOXA2, NUB1, CMTR1, VWA5A, HDAC4, CTSH, KLF5, PCED1B, LRP12, THUMPD1, HOXD3, IGFBP3,
PDK3, GALNT5, GSTP1, ARL17B, BCAT1, ITGA7, TRAM1L1, SYNE1, CDH24, UGT1A10, RTKN, ADAP2, SP8, C6orf47, TMEM47, RAVER2, MRPS10, AKR1C3, KCNN4, KAZALD1, ZNF518B, SHISA2, ANGPTL2, FBXO9, CTF1,
CD79B, HNF1B, LDOC1, GRIN2D, SAMD5, MYOT, UBE2A, SNX18, RHOC, COA5, MMP17, SYT13, CLMP, RCN3, HLA-C, PALM2AKAP2, STK32C, PLPP2, GBP4, LBHD2, KIAA0319L, FZD5, PRPF38B, ITGB8, WSCD2,
SND1, SELENOO, DCBLD1, SULF2, SCNN1A, CETN2, USP44, ZNF862, APOO, ABCC2, CTSS, MTCH1, H3C7, RASSF10, TUSC3, BEX3, PIKFYVE, NME2, IGFBP7, INPP5A, RAMP1, LMTK1, CUL9, FBN1, PLEKHA6,
ZNF608, SLC16A5, BCKDHB, DENND10, PKD1, STRADB, MS4A8, FAT1, ISL1, ANGPTL4, GIMAP2, CAV2, CASD1, FAM3C, RGS14, IFIT3, PARD6B, TMEM106C, CSGALNACT1, SQOR, PRRX2, RBBP7, HOXD8, DHRS4, NME5,
MAP4K5, SMIM10L2B, APOL3, SNURF, SLC15A1, ZNF785, PDE4D, OAT, FMNL3, WIPF1, LMF1, MNX1, BCL10, INPP4B, ZYG11A, FKBP11, TNFRSF19, NCKAP5, KRABD1, NLGN1, CNTNAP3B, THOC2, NR2F1, ARHGEF40, CYB5R2,
H4C15, SMARCA4, ADIRF, DES, FAM107B, IFT57, ARF6, CD207, F2R, AKR1C1, FAM120C, MAP3K1, AGBL5, NUP62CL, SDK1, FOXL2NB, PTPRE, PSME1, ADGRF1, NDE1, RPL19, MEIS1, B3GNT2, NHS, ITPRID2,
MDGA1, CNTNAP3C, ARHGAP27, TTI2, TGFB2, PGK1, ACAD10, GUCY1B1, ESPNL, MORC4, MCRIP2, SUPT4H1, C6orf141, ANTXR2, AGTR1, RPSA2, TNFSF10, SEPTIN9, FKBP10, ZC4H2, DDO, TNFRSF1B, KNDC1, KANSL1L, NDUFA1,
CAMK2D, GGT1, BNIP3, TBC1D8, SLC4A7, DHRS3, C8orf88, LARGE1, HAS2, FRK, H2AC7, RNF182, CAPRIN2, SMARCD2, ABCA10, WSCD1, FCGRT, PIN4, ITGB4, CEMIP, MOCS3, AMIGO2, ST3GAL5, COA1, PDLIM4,
POF1B, NCOA3, TMEM131, PTPRU, SPRY2, ERLN, SNTB1, SLC1A1, ARL4C, RPS6KB1, COL17A1, SH2B1, DNAJC22, DCHS1, ATP6AP2, HTRA1, AMOTL1, RGS17, MARCKS, SLCO1B3, ADGRB2, TTC3, AHCYL2, GLI3, CXXC1,
PLS3, CST1, RASGEF1A, CLRN3, SOX5, TRPV2, UBE2L6, PCDHGA10, CARD16, JAM3, OSGIN2, CDC42SE2, PCDHGA5, RAD51AP2, SYT14, DKK1, TLE3, EVPL, CYP3A5, RPS10, TRIB1, SSR4, PAX6, HS3ST1, TMSB4X,
MARCHF9, FIBP, TYW1B, HMGA1, CLU, ANAPC16, C6orf89, TNFSF9, TBXAS1, FBXO47, ALDH6A1, IFIT2, RERG, AAAS, ALDH2, PDIK1L, DLX1, PTEN, XIAP, EFNB2, NRN1, SEC61B, JPH2, TM4SF18, ABHD6,
C1orf21, HOXA10, KPNA7, MRPL51, OAS2, HCAR1, PDZD8, LAMA2, ARSJ, TMPRSS3, APOL6, PROB1, DPEP1, EPS8, EPSTI1, MAP3K5, LRRC37A2, WNT7B, BMERB1, FLG, KITLG, COL18A1, NEK9, PABIR2, STAT5A,
CDC42BPA, PRKAB1, NDRG2, SIGIRR, CYB561, ITPRIPL1, SPATS2L, MSLN, GLIS3, RPL36, MALL, GPRC5C, AGPAT1, IFIT1, STAC, ALDH3A1, CLDN7, XPR1, TNFAIP6, BIN1, RASGRF2, MTAP, NDUFB11, RWDD1, TP53I13,
GBP2, PPP4R4, SHH, KRT19, TNS2, RALB, ELOB, VCAN, CLEC1B, ISG15, SLC25A45, KCNH3, IFI16, SKAP1, FZD7, MAD2L2, SLFN11, CAMK2N1, NDUFAF7, PPP2R3A, GALNT15, ABHD16A, USH1C, OASL, FAT3,
KLHL4, PRAME, DOP1B, PSD3, CDC42EP3, MLPH, TMSB15C, R3HDML, FGF13, CLCF1, KIAA0040, ZNF160, EEIG2, STMN3, FZD8, TMEM248, PLAAT3, TMEM59L, ZNF428, TMT1A, NRIP1, GNG4, HOXA1, TNIK, FAH,
SMAGP, PLAC8, H2BC9, NRG1, SLC25A29, KCNQ4, WDFY1, ACSL5, TEX2, HSDL2, AKR1C2, SLC9A7, IRF1, FAM43B, XRRA1, RPS6KA2, ZBTB42, LZTS1, NPAS2, FSD1, RIPPLY2, VCL, LAMTOR3, PERP, LGR6,
SYTL2, MEGF6, MRS2, RASD2, B3GALT5, LMNA, RDH10, THRA, MAP3K12, MED21, KLHL3, GNB4, TEN1, SSX2IP, HSPA12A, CHD6, NDUFAF8, CBR1, MIEN1, VEZF1, MT1M, ALDH1L2, TYSND1, F2RL1, EYA4,
CNTNAP3, COPS8, PCSK9, FAM3A, BICC1, LYNX1, MICOS13, NR5A2, AGMAT, PCBD1, TCEAL1, CELA3A, RERE, TLR3, PAQR5, MACC1, MAK16, PSME2, PLIN4, PAPPA, STING1, TUBA4A, RNASEH2C, SPRY1, SNX3,
BMP6, ARPC1B, DNAJC15, SEMA3C, PLEKHA1, BCAR1, MMP14, TMED7-TICAM2, NYNRIN, BST2, IL13RA1, HYCC1, AK2, KIF13B, ARHGAP26, LPGAT1, LNX1, GLIPR1, SPOCD1, MAP3K3, PALMD, FAM135A, ZNF292, TIMP4, PTMS,
COMMD1, ELF3, MGARP, EMC10, ADAMTS15, NADSYN1, SLK, GPR173, SSTR2, GSTM3, NRP2, OSCP1, APOL1, DIO3, UQCR11, CSAG3, ICAM5, NAT14, C1orf122, RNFT1, TENM1, PKIA, TTC39B, CCNL1, RAB27B,
CST4, ADAMTS3, ABCD1, ASB8, ABCC3, RYR2, UBA7, ELOVL4, SPINK5, DPY19L1, GSN, HPGD, HAVCR1, ANO5, ST18, ZDHHC24, FCHO1, POPDC3, SLTM, LPAR1, CHST2, ALG12, ONECUT3, EPHA7, B4GALT7,
SMPDL3A, LONRF2, GPR162, PPP1R12B, ARHGAP9, PRKAA2, ERBB3, NRP1, DNA2, RBM47, RAB40B, DPYD, TRPM2, GUCD1, LDHB, IGFBP1, HEXD, RAB36, PLTP, HHEX, ADD3, MISP, B3GAT3, FOXQ1, KCNS3,
PRSS3, JAK1, FIGN, TRERF1, BAIAP3, CRYZL2P-SEC16B, DSCAML1, NCMAP, STAT6, PRXL2B, MTPN, EHF, SLC14A1, CYBC1, GAPDH, SELENOM, IFI35, SLC4A4, CAVIN2, RASSF4, BUD31, FBXL13, MOSMO, PPFIBP2, RASSF6,
PLIN2, SRPX2, CLDN4, RANBP17, EPS8L3, SYNPO2, NNMT, TINAG, SLC38A4, LONP1, IDH3G, TMEM185B, SPTBN1, ATL1, ARL16, MB, CPEB2, RXRA, SNRPN, MAGT1, SLC16A3, JAK3, MCTS1, UNC93B1, ISYNA1,
FXYD6-FXYD2, CDKN1B, ACVRL1, ABCA6, ENAH, TMEM200B, CELSR3, CFAP69, P3H4, RIN3, RNF217, B4GALT4, EML4, DPCD, SMAD6, MAP2K6, AKAP5, C12orf75, SCG2, CEP95, SH3BP2, PPP1R3F, MYO19, HADHB, ZNHIT1,
MYO10, PADI3, RTKN2, RPE65, LAMA4, SCARB2, PPARG, TNS3, SOBP, HDLBP, PCYT1B, FBXL14, FAM20C, SGK3, PRDM8, UBASH3B, EPS8L1, CCDC6, MOSPD1, SLC16A2, MARCHF2, TM4SF4, VAV3, HOXB9, PTPRS,
TAPBPL, GSTT2B, TBX18, TSHZ3, ACKR4, S100A4, CRIP2, STEAP1, GRB14, SOX4, ADAMTS9, SBF1, POU5F1B, SLCO1B3-SLCO1B7, CFAP36, LGR4, ZEB1, PIK3AP1, ALDH1A1, TSPAN1, LTBP3, MAP9, PLAAT4, FNDC4, TSC22D3,
IFITM1, PDZK1IP1, BCAS4, SPATA24, AFAP1L2, EPHA4, DENND2D, GRAMD2B, LIPK, PADI1, IGF2, PYROXD2, SLC25A16, KLHL5, GCLC, TGFBI, HIPK2, ITGB1, ALG13, CA12, WNT6, BMP4, ESYT2, VIM, HINT1,
KCND2, ORMDL3, SLC13A3, LONRF3, VWA1, PCK2, LHX1, MAPK8IP1, CAMK1D, ACSM3, MAP7D3, MYO5B, NDUFS8, PIK3R5, PYCARD, KLHL22, PROC, PCDHB11, CREB3L3, GRTP1, ENDOV, ADCY6, UNC13A, CCDC106, ARMC10,
IER3, TMT1B, SECTM1, RAB31, SNORC, PFKFB3, SLC2A2, RHNO1, TSPEAR, GNG11, ESRP2, ARHGAP12, PYGB, CEACAM6, LYPD1, DGCR2, NDUFB2, INAVA, GLRB, AZGP1, PXYLP1, VMP1, ABCD3, IFT22, IRF2BP2,
MLLT6, PECR, SOCS6, DDTL, DDX5, SPTBN2, ACADSB, YES1, CRISPLD1, GDPD5, KCNJ15, CD81, CBR3, SMIM14, TCEA1, NGEF, TRIB2, PABIR3, DCDC2, ANXA4, TCN2, BEX2, AASS, CACNA1G, TIMP1,
TSPAN15, CAVIN3, OAS1, FCGBP, TNFRSF21, FAAP100, NUDT11, WDR90, MAP2K4, ARL4A, RNF128, LMO4, BSCL2, STK17A, SSBP2, MKNK2, CLIC5, PLEKHA4, NES, TMPRSS15, ONECUT2, TMSB10, DDAH2, SMIM10L1, TRABD2A,
PRKACB, IL20RA, DPYSL3, SGPP2, HOXB6, EVL, SNX19, DHRS4L2, RIPK3, OTUD5, VNN2, PPP6R2, MAML2, LRRC37A3, SLC48A1, WDR91, PDGFC, NRG2, PPM1D, ARHGEF37, DYNLT3, EBF3, SERPINA6, PCDH1, HNF1A,
FNDC3A, CEP70, PRDX3, PRKCSH, DCBLD2, THEM4, ARHGEF19, NKAIN4, PRSS23, IFI44, DGCR6L, SP9, ULK4, HOXA9, PDZD11, SLC16A4, ARHGAP24, TMEM37, SEC16B, TMSB15B, SEMA3B, CLTC, VNN1, PPP1CA, STN1,
ITPK1, SHROOM4, H2BC4, UPK1B, HOXB7, PELI3
